A549 TAK-901 1ΜM 24H
Homo sapiens, Enrichr library Sciplex Drug Perturbation Signatures 2025

Set type: genes differentially expressed after treatment with a drug or compound
Resource: https://jaspar.elixir.no/

Up-regulated or higher (499):
PUF60, RUNX1, ETV6, NEK8, EP400, SLC25A21, GRN, BBS4, PTDSS2, ABTB3, ZBTB41, MKLN1, PSMD11, MRPL13, VPS13A, GDNF, YBX3, PLEC, TAPBP, DYNC1H1, EIF5B, EGLN1, CLSTN1, CAPNS1, MGRN1,
GLIS3, SLF2, ZBTB4, RPS11, ARHGAP24, ARPC2, EPS8L2, COMMD1, DST, TRIM38, NDUFAF6, DDB2, RMND5A, PLXNB2, RPS27A, TXN2, RPL11, ATRX, NR3C1, RPS15A, RPL34, APP, DCTN1, YAP1, MAP3K12,
MAVS, PROC, TMEM123, DRAM1, HSPA4, RPL26, BTAF1, COX4I1, CTSB, NUMB, ZBTB43, RYBP, CAND1, S100A10, SLC35F5, MVP, CCAR1, ZSWIM8, RSU1, PIGF, SERTAD2, BMPR1A, AKR1B10, PKM, TRAPPC8,
PLEKHM3, GATAD2B, MDM2, ITPKC, SYT1, CD82, FLII, PELI1, PLPP1, MEGF8, SLC39A6, TOM1L2, HHAT, RNF115, PDGFD, TET2, TSNAX, HLA-E, ACYP2, TAGLN2, CDC42BPB, SNX6, SYTL2, HSD17B12, RPL35A,
KCNK1, NAP1L4, CNIH4, PHLDA3, TBC1D5, COL4A5, SLC4A2, ADAM9, MYO1B, TOB1, AQR, RPS18, HEATR5A, AKT2, SART1, MRPS34, PPM1B, CST3, TEAD1, S100A4, PRKX, TAX1BP1, KIAA0319, MSI2, PALLD,
RPL38, CLU, NRG1, FAM13B, ANK3, MAP2K2, CTSD, UBE2D3, CCDC125, RTN3, IMMP2L, ATP6V1H, KTN1, ROCK2, RPL18, CEP126, RPLP0, EIF3M, PRKD1, CDIN1, STAT3, RAB10, RPL37, NR5A2, SMARCA5,
ANXA4, MYOF, FDXR, PRPF40A, XPC, MLLT3, WDR11, TAOK3, GSK3B, PIN4, HOOK3, RBM19, COX6A1, DLGAP4, MON1B, LDOC1, ATP1B1, TKT, KDM4B, TCP11L1, COL4A4, BABAM2, GDF15, DNAH14, PFDN5,
SELENOI, EGFR, RPS7, ECH1, ZCCHC7, GPRC5A, CDKL5, INF2, PTPRJ, PDZD8, AKR1C3, TBC1D17, PPP2CB, ABCC1, TNFAIP8, EDA2R, TNS3, HSPBP1, RHOC, RPS16, SLC30A9, CALD1, PRAG1, TALDO1, RPS14,
NRCAM, FBXL5, KDELR1, TXNRD1, COL5A2, PCNX1, PTP4A2, SFTPA2, MLLT10, LRP10, DEAF1, CPEB4, RPL10A, TNFRSF10B, ALDH3A1, AAGAB, TTC7A, SPINT2, DAD1, DUSP5, TMEM135, ATOSA, ENSA, EML2, USP3,
LGALS3BP, CLPTM1, MBD5, CHORDC1, HNRNPLL, TMEM131, CAMK2D, BASP1, UBB, GPC6, GSTK1, ASTN2, BLVRB, EPB41L4A, TP53I3, SLC45A4, FBXO22, DGAT1, CDK12, RBM47, KRT8, RPL13A, PABPC1, RPL19, XRCC5,
ABHD3, CEMIP2, EPB41, MAP7, TSKU, IGSF11, MAP4K3, TMBIM6, EMC7, GRIN2B, ATP2A2, UBE2H, RARB, RPLP1, AHNAK2, CD81, ELOVL6, EPHX1, TIGAR, RPLP2, ACLY, GIT2, ATP6V1D, SQSTM1, GDE1,
ATP2B1, CASK, GBE1, ESYT2, ATXN7L1, AFF4, COX6C, DDX52, UBC, PLCD3, UBL4A, GPX2, RPS27L, AAK1, ABCC4, AKR1C2, ADAM10, TOR1AIP1, TMX2, SPTBN1, TARBP1, CCT3, CSTF3, ACTR2, GALNT1,
TGIF1, CYRIB, SSU72, RPS6KC1, MPG, GOLGB1, RPS23, FDFT1, RIOK3, ITM2B, CD151, SLC35E3, CEBPZOS, PHYKPL, IFRD1, CMBL, IFT52, ARMH1, MAST4, STK38, ATG9A, HMGCS1, GPR107, RPS6, PTPRF,
AGR2, GSPT1, SMYD3, ACER2, LMNA, TM4SF1, ACSL3, OSBPL9, RPS24, BCL2L1, SERF2, FRS2, PTEN, SHC1, EIF4G3, DRAP1, UGP2, ANO10, USO1, ALDH1A1, PLD3, AKR1C1, VPS13C, PGK1, SLC49A4,
TMCO1, ATP6V0D1, UTY, ATXN7L3, CYFIP2, TMEM167A, RSRP1, CNOT12, CRTAC1, B4GALT5, COPB2, RPL12, POLH, ARHGAP18, FRMD4A, TBK1, TPT1, TNFSF15, CHD9, GOLPH3L, AP1G1, TFDP2, TMEM120B, RPL27, SLC38A6,
GAPDH, CDPF1, GCNT3, MBNL1, ITSN2, LHFPL2, FAU, RACK1, STAU1, UGDH, LITAF, ANXA1, IRS2, VCPIP1, MEGF9, RNF103-CHMP3, RPS3, CCNY, DSCAM, ACTR1A, FGG, TPD52L1, YWHAB, PRPF40B, AEBP2,
JUP, ANXA2, BBS9, TGFB2, VDAC2, SLC16A5, CEBPZ, EIF3I, ZNF37A, MYL6, NFAT5, RPS9, APTX, ALCAM, TIMP1, CAAP1, AREG, GULP1, CSNK1A1, CELF1, AP1S3, ZBTB20, AFF1, RGS20, B2M,
LAMP1, CCNK, SKIC3, RPL39, USP39, RPL3, TM7SF3, MYO10, BAX, SLC7A11, ERLEC1, COL4A3, CA12, VPS72, HSF1, FAM13A, PLEKHB2, HRNR, RPL15, EMC3, LPCAT4, IGF1R, MRPS35, RPS19, ZNF260,
BSG, RPS17, ATP6V0A1, NR2C1, UBE2E1, AKAP13, NPEPPS, NINJ1, CAVIN1, RPS21, ANKRD28, EDEM2, IP6K2, H3-3B, RPS5, PPM1D, RPS2, EXOC6B, PTPRK, SEC13, ABHD18, C1D, MAML3, STRN3, CPLANE1,
IKBIP, DHX34, ACTN4, EP300, RPL37A, PLEKHA1, ARPC3, CAPN2, CCT2, HIF1A, AP2S1, PON2, METTL8, RBPMS, ASCC3, DNM3, GOLGA4, HERC4, KRT18, G3BP2, RPL31, PPP1R12A, MIER1, RYK

Down-regulated or lower (499):
HIP1, ACBD6, PRRC2B, ARFGAP3, FGFR1, LPGAT1, ATAD5, ADCY8, LRIF1, RAP1GAP2, XRCC4, RBM39, PUS7, GPD2, EFTUD2, TBC1D16, RBM3, CDC27, KIF20B, KPNB1, ACTG1, DDX46, TRIO, POLE2, SRSF4,
DCBLD2, GPCPD1, CDCA2, ENOX2, ADNP, TUG1, LARP4B, TCERG1, KIF11, GGNBP2, TTC28, UBE3C, RAD51B, SHLD2, PTPN12, HSP90AB1, SPICE1, NOP58, CPT1A, EZR, VOPP1, ZNF33A, METTL16, SERPINA2, CDC25C,
TASOR2, SDCCAG8, PRKDC, SMARCC1, YWHAZ, CREBBP, TMEM245, TOP2A, BICC1, SHTN1, ITGB4, TBC1D8, HACD3, DEK, HDGF, PTPRG, TRPM7, STK39, COA1, PPP2R3C, ABL2, SLC12A2, PARPBP, NFX1, SLC2A13,
ZNF148, ASPH, PA2G4, GSR, MAST2, WDHD1, ASAP2, PPARG, BCAS1, ARHGEF28, PTGES3, MEIS2, NLN, KYNU, PDE10A, GALNT14, USP37, PLP2, SLC39A11, TANK, ZMYM4, ARHGAP26, WDR43, SPIDR, FOCAD,
ECT2, UGGT1, ABR, BICD1, NPM1, PUDP, HCFC1, LNX1, R3HDM1, JMJD1C, PLCB1, NUCKS1, PDLIM5, SIPA1L3, ANP32A, CEP135, TMEM65, AP2A2, PMEPA1, MCM4, CUEDC1, EIF2AK2, FANCA, TRAP1, SLC25A16,
MFHAS1, EML4, SRPK2, HSP90B1, TRAF3, DCUN1D4, FBXW8, EMP2, NSD2, DIAPH2, ARB2A, LDLRAD4, RRBP1, EHBP1, ABCC3, LONP2, SLC38A9, CLDN2, FBXO17, DHRS3, TCF12, INTS1, WDR62, POU2F1, USP36,
PRKD2, CSNK2A2, HAUS6, MAP3K20, TMPO, THSD7A, IQGAP2, LUC7L3, GNB1, CGGBP1, PCDHB16, BAZ1B, UEVLD, NCAPG2, RHPN2, PLCB4, ST6GAL2, CENPP, CNTNAP3B, DNMT1, TUBD1, LGALS12, HDAC4, FANCI, ARHGAP11B,
SOX4, PM20D1, FBXL20, ATAD2, ELP4, BAIAP2L1, MORF4L1, RBL1, DGKD, XPO7, PRKAR1B, AGO2, PLCH1, FRAS1, JPT1, PCSK6, ABI2, BUB1B, BCAS3, PACSIN2, BRWD3, NRF1, KMT5B, TDG, PAFAH1B1,
THRAP3, MYLK, RERE, DOCK1, POLK, PHF20, PKN1, NR6A1, SFXN1, PLEKHH2, SNAP25, FKBP5, ASXL1, HNRNPF, EVA1C, RPL5, SMC4, OSBPL10, SLC35F3, ELF2, SMIM44, CDC42EP4, DHDDS, INPP4B, XPO1,
KIF14, SLC25A43, PDE8A, MUC5B, UBE2K, NFATC2IP, AUTS2, FLNB, NHSL1, NCOR2, TSPAN14, MAN2C1, GRAMD1A, PLEKHA5, CD320, CMSS1, TJP1, POLA1, BRWD1, SND1, PDE7B, CBFB, RBFOX3, GALNT10, RICTOR,
AGAP1, ARIH1, HSPA5, LUC7L, SERPINE1, CDR2, KRT7, TOPBP1, SEC11A, EPAS1, PDE4D, ASPM, CLIP2, LIMD1, CACNA2D1, VCL, DIAPH3, HUWE1, TNPO3, LRP6, ANXA11, VPS53, HELLS, TNPO2, RALY,
KIF13A, TPX2, STIL, CYP24A1, MMS22L, WDFY3, FOXK1, TPM4, B4GALT1, UACA, TANC2, WIPF1, KLF13, NPAS2, KATNBL1, KANSL1, TMEM41B, SRRM2, KLF5, CCDC57, IPO7, MAP3K21, ANKIB1, YWHAG, MELK,
CACNA1D, PDE3A, ZER1, EIF4B, CNTN1, NBAS, YY1AP1, SLC25A37, MPP3, QSER1, CCND1, UHRF2, CAMK2N1, ADAMTS10, RNF213, LGR4, SLC7A5, RAB6A, SMC3, ANTXR1, ACTR10, HIPK2, SAE1, YAF2, TACC2,
MAP1B, PKP4, CDC42SE2, ANP32B, NETO2, VKORC1L1, STT3B, UBE2G1, ZFAND3, TESC, SCD, UTRN, SPRED2, SMC5, ECE1, RNF43, DIP2B, VMP1, LPP, RANBP17, NPLOC4, MED13L, CEP112, MTCL1, EFNA5,
CENPE, PDSS1, PDE4B, BRIP1, KNTC1, ATE1, NCOA6, PTPRS, NOL10, DIAPH1, GABRB3, ZFHX3, ARID2, ENOSF1, DENND5B, MKI67, MYO1E, GGA2, RBM6, ZNRF3, TUBB, ZFR, ACTN1, MTUS1, FANCC,
BFAR, OPHN1, DCAF6, ABCC2, PRC1, NR4A2, ENO1, SETBP1, INO80, NUP107, PLCE1, CAPRIN1, TNRC18, UBE2D2, KIF23, GOLM1, SPATS2, ARID1A, CEP128, MPRIP, LRPPRC, NEDD4, PARD3, NRP1, PLOD2,
USP7, BRCA1, PACS1, CKAP5, ITGB1, SLC41A2, PTGR1, TUBA1B, LRP8, WWOX, MPHOSPH9, DNAJC5, FOXK2, FOXP1, CERS6, BICDL1, SKIL, PRKCE, HNRNPC, TANC1, ZNF280D, ANKRD11, EIF3A, FOSL1, PTK2,
THSD4, NFIB, RARRES1, KRT81, CHD1, RABGAP1L, NSMCE2, MYO5A, GART, RBBP4, NCEH1, SLC4A7, POLE, CDK19, KLF3, FN1, NHS, CENPF, PBX3, GNPDA1, NF1, IGFBP4, PRKCA, UBA2, CUX1,
SH3D19, UBE2E2, SMG6, CTCF, DTNB, LDLR, FILIP1, UBASH3B, SEPTIN9, SCMH1, AKAP12, SHANK2, DCAF1, DHTKD1, AKT3, USP5, TUBB4B, MYO19, ARHGAP21, CPLX2, ZRANB3, R3HDM2, GMDS, NOSTRIN, NCOA2,
SLC7A1, SSH2, KIF4A, TBL1X, PRIM2, LARP1, MYH9, SEC23A, CCDC138, SLC23A1, ZFAND6, RHOBTB1, SMAD2, CSGALNACT1, AGFG1, GIGYF2, BMP6, SMAD6, CEP78, LIN52, AK1, TASP1, SEMA3C, FARS2
